Organism: Homo sapiens
Source: CM4AI KOLF21J CRISPRi Gene Perturbation Atlas, Harmonizome

Up-regulated genes (178):
ABCC12, ABO, ADGRA2, ADGRE1, ADGRG1, AKAP5, ALOXE3, APOBEC4, ARSI, ASB11, ASB5, ASCL3, ASGR2, AVEN, AZGP1, BHLHE40, BHMT2, BOLL, BTBD19, BTNL8, C1orf162, C21orf140, C2CD4B, C4BPA, C9orf57,
CALML6, CATSPER3, CCDC163, CCDC166, CD99, CDC20B, CDC42SE2, CFAP206, CHD1L, CHST5, CKM, CNGB3, COXFA4L3, CRYBB2, CTAGE4, CTXN2, CTXND2, CXorf65, DEPP1, DMBX1, DMTN, DYNAP, EBLN1, EPX, ERP29,
FAM9C, FGF9, FOXA2, FOXR1, FUT3, FXYD4, GABRB1, GATA2, GGN, GJB1, GOLGA6B, GOLGA8K, GPR50, GPR83, GSTZ1, GUCA1C, H2BC21, H3-5, HELT, HES2, HES3, HIC1, HSP90AA1, HTR3B, IFI30,
IFNK, IL11, KLHL1, KLLN, LCNL1, LCP2, LDHAL6B, LIMA1, LIPF, LITAFD, LOC124903372, LRRC25, MAGI2, MCM2, MIA3, MISP, MOCS2, MOG, MPIG6B, MPZ, MRLN, MRPL28, MS4A4E, MS4A5, MUC20,
MYBPC3, MYMK, NCSTN, NEUROD1, NHLRC4, NT5C1B, OR13A1, OR1C1, OR51I2, OR52E5, OR52N2, OR8D4, OSGIN1, OSR2, P2RY13, PAK4, PAX6, PCDHGA12, PF4V1, PGR, PITHD1, PLA2G4F, PLAAT2, PLAAT5, POTEI,
PRAP1, PRDM16, PRODH, PTGER1, PTMS, PYGM, RASSF10, RBL2, RFX6, RHOA, RIPK1, RNASE1, RNF151, RNF180, RNF20, RPS8, RXFP1, SERPINA11, SFTA2, SH3GL1, SIGLEC1, SLC5A3, SLC5A9, SLC6A20, SPAM1,
SPATA33, SPDYE6, ST13, SULT1A3, SUPT20HL2, SVOP, TBC1D3I, TCHH, TMEM176B, TMEM275, TMEM40, TMPRSS7, TP53, TSHZ2, TUBA4B, TXNDC15, UAP1, UBE2G1, USH1G, USP10, USP6NL, UTS2B, VWA7, WDR87, WDR91,
WFDC8, ZCCHC10, ZNF587

Silenced gene: WWC3
